Markers Of Hypoglossal Nucleus In Myelencephalon PMID22996553
Mus musculus, Enrichr library HDSigDB Mouse 2021

Study: PMID:22996553
Set type: gene signatures collected for Huntington's disease research
Resource: https://www.hdinhd.org/

Genes (12):
- Calca (calcitonin/calcitonin-related polypeptide, alpha)
- Chodl (chondrolectin)
- Lrrc52 (leucine rich repeat containing 52)
- Mnx1 (motor neuron and pancreas homeobox 1)
- Npr3 (natriuretic peptide receptor 3)
- Pdgfd (platelet-derived growth factor, D polypeptide)
- Ppp1r1c (protein phosphatase 1, regulatory inhibitor subunit 1C)
- Slc5a7 (solute carrier family 5 (choline transporter), member 7)
- Susd2 (sushi domain containing 2)
- Tyrp1 (tyrosinase-related protein 1)
- Uts2 (urotensin 2)
- Uts2b (urotensin 2B)
